# Des depletion (at 12-14 month old) mouse GSE34388 sample 3048

Organism: Mus musculus
Source: Enrichr library Gene Perturbations from GEO
Set type: genes differentially expressed after knockdown, knockout, mutation or overexpression of the named gene
Resource: http://www.ncbi.nlm.nih.gov/geo/

Up-regulated or higher (347):
Abcc9, Abcg2, Acot10, Acot9, Acsl1, Actn2, Actn3, Adss1, Ahsa1, Akr1a1, Alpk3, Ankrd2, Ankrd40, Anxa1, Anxa2, Anxa5, Anxa6, Ap2m1, Apobec2, Apod, App, Arf1, Arhgdia, Arih1, Asb11,
Asb8, Asns, Atl2, Atp1a2, Atp1b2, Atp2a1, Atp2a2, Atp5f1a, Atp6v0b, AY036118, Azin1, Bag3, Bcl2l13, Bex1, Bgn, Bin1, Bsg, Cacna1s, Cacng1, Calm2, Calr, Calu, Cap2, Capns1, Card19,
Casq1, Casq2, Cast, Cavin4, Ccdc91, Ccng1, Ccni, Cd74, Cd81, Cdc42, Cdk2ap1, Cfl2, Cnbp, Col1a2, Col3a1, Col4a1, Col4a2, Copa, Cops4, Coq8a, Cox19, Cpe, Cryab, Csnk2b, Csrp3,
Cst3, Ctdnep1, Ctsb, Ctsl, Cxcl14, Cyb5r1, Cyc1, Ddit4l, Diaph1, Dnaja4, Drap1, Dusp1, Dynll1, Dysf, E2f6, Ech1, Eef1a1, Eef1a2, Eef2, Egf, Eif3c, Eif3d, Eif3f, Eif4b, Eif4h,
Eif5a, Eno1, Eno1b, Epdr1, Esd, Fhl1, Flnc, Fxyd1, Gabarap, Gabarapl1, Get3, Gm16374, Gm2223, Gm6788, Gorasp2, Got1, Got2, Gpd2, Gpi1, Gpx1, Gpx4, Gsn, Gstp1, Gyg1, Gys1,
H19, H1f0, H1f2, H2bc13, Hadha, Hcfc1r1, Herpud1, Hexa, Hmgn2-ps1, Hsp90ab1, Hspb1, Hspb3, Hspb7, Htatip2, Ifitm2, Igdcc4, Igfbp4, Igfbp5, Il6st, Immt, Irs1, Itgb1bp2, Itm2a, Jtb, Kars1,
Kif1b, Klhdc2, Lamtor1, Ldb3, Lgals1, Lgmn, Lims1, Tbx1, Lmcd1, Lmod2, LOC630855, Lum, Lyz1, Lyz2, Malat1, Manf, Map1lc3a, Map2k3, Map7d1, Mapk12, Mef2c, Mgat4b, Mgp, Micu1, Mknk2,
Mlf2, Mmp2, Mmp3, Msrb1, Psap, Mybph, Myh2, Myh7, Myl2, Myl6, Myo18a, Myom2, Myoz2, Naca, Ndrg2, Nedd4, Nfix, Nrap, Nsfl1c, Oaz1-ps, Oaz2, Ogdh, P4hb, Padi2, Parp3,
Pbxip1, Pdha1, Pdk2, Pdlim3, Pebp1, Peg3, Pex19, Pfkm, Phkg1, Phlda3, Phpt1, Pkia, Pkig, Pkm, Plpp1, Plpp7, Polr1d, Pomp, Popdc3, Ppm1b, Ppp1ca, Ppp1r14c, Ppp1r3c, Ppp2r1a, Prg4,
Prkaca, Prkar1a, Prmt1, Prnp, Prpf8, Prps1, Prune1, Psma2, Psmb4, Psmb7, Psmc3, Psmc4, Psmc5, Psmd2, Psmd4, Psmd6, Psmd8, Tns1, Pygm, Rab11b, Rab18, Rac1, Rbm38, Rchy1, Rhob,
Riok3, Rnf115, Rnh1, Rpl10, Rpl13a, Rpl18, Rpl21, Rpl26, Rpl3, Rpl35a, Rpl39, Rpl3l, Rpl7, Rplp0, Rps15, Rps3, Rps5, Rps9, Rtl8a, Rtn2, Rtn4, S100a1, S100a13, S100a4, Scn1b,
Sdha, Sdhc, Selenop, Selenow, Serinc1, Serpina3n, Serpinb1a, Serpinb6a, Serpinf1, Serping1, Serpinh1, Sgca, Sgcb, Sgcg, Slc16a3, Slc25a3, Slc2a4, Slc44a2, Slc47a1, Sln, Smpx, Smtnl1, Smyd1, Snrpb, Sorbs1,
Spcs1, Sqstm1, St3gal6, Stmp1, Stom, Supt5, Svil, Synpo2, Taldo1, Tcea1, Tcp1, Tecr, Tfg, Tle5, Tmem38a, Tnnc1, Tnni1, Tnnt1, Tomm6, Tpd52l1, Tpm2, Tppp3, Trim54, Trp53inp2, Tspan13,
Tspan7, Tspo, Txnip, Uba1, Ubac1, Ube2d1, Ube2g2, Ube2l3, Ube2n, Ube2v1, Ufc1, Uso1, Usp15, Vcp, Vti1b, Wfs1, Wnk1, Wsb2, Xbp1, Xirp1, Ywhae, Ywhag

Down-regulated or lower (253):
1200015M12Rik, Acadm, Acot13, Acta1, Actc1, Acyp2, Alas2, Aldh6a1, Amd1, Ankrd1, Aqp1, Arfgap2, Arfgef1, Arglu1, Art3, Asb5, Atf1, Atp5f1c, Atp5f1e, Atp5mc1, Atp5me, Atp5mf, Atp5mk, Atp5pb, Atp5pd,
Atp5pf, Atp5po, Atp6v1g1, BC023105, Bpnt2, Ca3, Calm1, Capza2, Cav1, Cd24a, Cdc34, Cebpb, Cebpd, Chac1, Chchd1, Chchd2, Ckm, Ckmt2, Clec2d, Cmya5, Cox4i1, Cox5a, Cox5b, Cox6c, Cox7a1,
Cox7c, Cox8b, Coxfa4, Csde1, Ctla2a, Dbi, Ddit4, Ddx3x, Des, Dnajc15, Eci1, Eif1, Eif2s2, Eif4a2, Ell2, Ero1a, Fabp3, Fabp4, Fbp2, Fbxo32, Fmc1, Gatd3a, Gdpd3, Ghr, Glrx2,
Glul, Cycs, Gm10335, Gm13430, GM19558, Gm2710, Gm3150, Gng5, Gpcpd1, Gpt2, Hba-a2, Hbb-b1, Hbb-b2, Hbegf, Higd2a, Hipk3, Hk2, Hmgb1, Hnrnpa2b1, Hnrnph1, Idh3b, Idh3g, Iscu, Jmjd1c, Kdg4,
Klf9, Ktn1, Lcn2, LOC100044627, LOC100503721, Lpl, Lrrc2, Mbnl1, Mdh1, Mdh2, Mgst3, Micos10, Mlf1, Morf4l1-ps1, Mpc1, Mpc2, Mrpl12, Mrpl23, Mrpl30, Mrpl47, Mt1, Mt2, Myf6, Myh1, Myh4,
Myl1, Myl3, Mylpf, Myom1, Myot, Ndufa1, Ndufa11, Ndufa12, Ndufa13, Ndufa3, Ndufa5, Ndufa6, Ndufa8, Ndufab1, Ndufb2, Ndufb4, Ndufb5, Ndufb6, Ndufb8, Ndufb9, Ndufc1, Ndufs2, Ndufs3, Ndufs5, Ndufs6,
Ndufv2, Ndufv3, Neat1, Nek7, Nfil3, Nipsnap2, Noct, Pabpc1, Pabpn1, Paip2, Pdcd5, Pde4b, Pdk4, Pdlim5, Pfkfb1, Pgam2, Phkb, Phyh, Picalm, Plin4, Pnpla8, Ppia, Ppp1cb, Pptc7, Prdx3,
Ptges3, Ptma, Retreg1, Rgs5, Rilpl1, Rpl13, Rpl14, Rpl15, Rpl22l1, Rpl23a, Rpl24, Rpl27a, Rpl28, Rpl36, Rpl36a, Rpl38, Rplp1, Rplp2, Rps13, Rps18-ps6, Rps20, Rps21, Rps23, Rps24, Rps27a,
Rps27l, Rps27rt, Rps8, Rrad, Sar1b, Sdhb, Sem1, Sgk1, Spp1, Sh3bgr, Shisa2, Skp1, Slc25a4, Slc37a4, Slc38a2, Smr2, Smyd2, Snrpe, Sod2, Sucla2, Suclg1, Sumo2, Tab2, Tacc2, Me1,
Thbd, Timm8b, Timp4, Tma7, Tmed5, Tmem100, Tmem140, Tmsb4x, Tnni2, Top1, Tpi1, Trdn, Tsc22d3, Ubc, Ube2r2, Uba52, Ubr3, Ubxn2a, Ugp2, Uqcr11, Uqcrb, Uqcrc1, Uqcrc2, Usp25, Vdac3,
Ybx3, Zbtb18, Zfand5

Study: GSE34388
